Organism: Homo sapiens
Source: Harmonizome dataset Carcinogenome Chemical Perturbation Carcinogenicity Signatures
Set type: small molecule perturbation
Association: gene-small molecule perturbation associations by differential expression of gene following small molecule perturbation
Measurement: gene expression by L1000 assay

Increased expression (26):
- LCN2 (lipocalin 2)
- AMDHD2 (amidohydrolase domain containing 2)
- ANO1 (anoctamin 1)
- CASP10 (caspase 10)
- MSRA (methionine sulfoxide reductase A)
- ADGRE5 (adhesion G protein-coupled receptor E5)
- SYNE2 (spectrin repeat containing nuclear envelope protein 2)
- CIAO3 (cytosolic iron-sulfur assembly component 3)
- NUDT9 (nudix hydrolase 9)
- ABCC5 (ATP binding cassette subfamily C member 5)
- ADRB2 (adrenoceptor beta 2)
- PPARG (peroxisome proliferator activated receptor gamma)
- HOXA10 (homeobox A10)
- MAMLD1 (mastermind like domain containing 1)
- P4HTM (prolyl 4-hydroxylase, transmembrane)
- IKZF1 (IKAROS family zinc finger 1)
- VGLL4 (vestigial like family member 4)
- GSTZ1 (glutathione S-transferase zeta 1)
- HPRT1 (hypoxanthine phosphoribosyltransferase 1)
- TIMM22 (translocase of inner mitochondrial membrane 22)
- JADE2 (jade family PHD finger 2)
- TRAM2 (translocation associated membrane protein 2)
- MAP7 (microtubule associated protein 7)
- DIPK1A (divergent protein kinase domain 1A)
- CD33 (CD33 molecule)
- MXRA7 (matrix remodeling associated 7)

Decreased expression (17):
ZNF586, TLR4, DNAJA3, PPP2R5E, TRIB3, SCAND1, SLC7A5, TARBP1, TXNDC9, SLC35F2, IARS2, CCNB2, SUPV3L1, DNMT3A, RNF187, CNOT7, GTPBP2

Set: CRCGN014_HEPG2_3H:J05
(3s,16r,17s)-17-acetyl-3-hydroxy-10,13-dimethyl-2,3,4,7,8,9,10,11,12,13,14,15,16,17-tetradecahydro-1h-cyclopenta[a]phenanthrene-16-carbonitrile 21.08 um perturbation at 3 h in HEPG2 (Carcinogenome)
